# CPC006 HT29 24H-4-demethoxydaunorubicin hydrochloride (65)-0.08

Organism: Homo sapiens
Source: Enrichr library LINCS L1000 Chem Pert
Set type: genes differentially expressed after treatment with a drug or compound
Resource: https://clue.io/

Up-regulated or higher (64):
AASS, ABR, ACAD8, ACOX1, AGFG2, ALDH1L1, APOA1, APOE, APOOL, ARHGEF3, ART1, ASB6, ASF1B, ATXN2L, AVIL, B3GNT3, BMP7, CCKBR, CD320, CDK13, CLEC16A, DCAF11, DMAC2, DNASE1L2, DNMT1,
DYRK2, EIF3A, FGFR2, FZD7, GGT1, GP9, GTPBP8, HLF, HNRNPH2, HSPA13, IL6ST, KCND3, KCNK7, KDM5B, KNG1, KRT5, LAMA3, LMX1B, LOC100508797, MPC2, MSX1, NAP1L1, NRP2, NUDT9, OSGIN1,
PCDH1, POP4, PTPRC, PTPRF, SDHAF3, SNX11, ST6GALNAC2, SUB1, SULT1E1, TAF1D, TASOR, TCP10L3, UBR5, ZNF816

Down-regulated or lower (48):
- CA14 (carbonic anhydrase 14)
- NPC1 (NPC intracellular cholesterol transporter 1)
- GPX1 (glutathione peroxidase 1)
- ADAMTS2 (ADAM metallopeptidase with thrombospondin type 1 motif 2)
- ITGB4 (integrin subunit beta 4)
- DICER1 (dicer 1, ribonuclease III)
- CASP1 (caspase 1)
- IPO9 (importin 9)
- ADK (adenosine kinase)
- EXOSC4 (exosome component 4)
- AOX1 (aldehyde oxidase 1)
- PRR15L (proline rich 15 like)
- PPP2R5D (protein phosphatase 2 regulatory subunit B'delta)
- ASAP2 (ArfGAP with SH3 domain, ankyrin repeat and PH domain 2)
- NOS3 (nitric oxide synthase 3)
- HTR2C (5-hydroxytryptamine receptor 2C)
- URI1 (URI1 prefoldin like chaperone)
- ZZEF1 (zinc finger ZZ-type and EF-hand domain containing 1)
- PRKAR1B (protein kinase cAMP-dependent type I regulatory subunit beta)
- APOC1 (apolipoprotein C1)
- AVEN (apoptosis and caspase activation inhibitor)
- TSPAN4 (tetraspanin 4)
- IFNA2 (interferon alpha 2)
- EXOSC2 (exosome component 2)
- AP3S2 (adaptor related protein complex 3 subunit sigma 2)
- IL4R (interleukin 4 receptor)
- PPP1R12B (protein phosphatase 1 regulatory subunit 12B)
- XK (X-linked Kx blood group antigen, Kell and VPS13A binding protein)
- ABCA6 (ATP binding cassette subfamily A member 6)
- WDR26 (WD repeat domain 26)
- CIB2 (calcium and integrin binding family member 2)
- HCG4B (HLA complex group 4B)
- EGR1 (early growth response 1)
- ADRB3 (adrenoceptor beta 3)
- ATP2B1 (ATPase plasma membrane Ca2+ transporting 1)
- B4GALT7 (beta-1,4-galactosyltransferase 7)
- CENPE (centromere protein E)
- H1-6 (H1.6 linker histone, cluster member)
- PHKG2 (phosphorylase kinase catalytic subunit gamma 2)
- SOX11 (SRY-box transcription factor 11)
- CCL18 (C-C motif chemokine ligand 18)
- SMNDC1 (survival motor neuron domain containing 1)
- ACAP1 (ArfGAP with coiled-coil, ankyrin repeat and PH domains 1)
- CBS (cystathionine beta-synthase)
- NPRL2 (NPR2 like, GATOR1 complex subunit)
- DCPS (decapping enzyme, scavenger)
- ATXN1 (ataxin 1)
- GH1 (growth hormone 1)
